Genes Up-Regulated In Sst/Npy-expressing Interneurons Of R6/2 Vs WT PMID32681824
Homo sapiens, Enrichr library HDSigDB Human 2021

Study: PMID:32681824
Set type: gene signatures collected for Huntington's disease research
Resource: https://www.hdinhd.org/

Genes (328):
ABCA5, ABCC5, ABR, ADAR, ADGRB3, ADGRL3, AKAP6, AKAP9, ANK2, ANK3, ANKRD12, APBA1, APBB2, APC, APOE, ARHGAP18, ARHGAP32, ARHGAP39, ASCC3, ATAD2B, ATP11C, ATP13A3, ATP9B, ATRN, ATXN7,
ATXN7L1, AUTS2, B3GALT1, BAZ2B, BBX, BCAS3, BCLAF1, BRINP3, BTBD1, BTBD9, CACNB4, CADM2, CADPS, CBFA2T3, CCNT2, CCSER2, CDC42BPA, CDH10, CDH12, CDH18, CDH20, CDH9, CDK14, CEP112, CHD2,
CHORDC1, CLCN3, CLPX, CLTC, CNOT10, CNTN4, CNTN5, CNTN6, CNTNAP2, CNTNAP5, COP1, CPE, CPEB3, CREBBP, CSMD3, CSNK1G1, CSRNP3, CSTF3, CTNND2, DACH2, DENND1A, DLC1, DLG1, DLG2, DMD,
DNAJC1, DNM2, DNM3, DOK6, DPP6, DST, DZIP1, EDIL3, EFNA5, EGFEM1P, EHBP1, EIF2AK4, EML6, EPC1, EPHA3, EPHA6, EPHA7, ERBB4, ERC1, ERC2, ESRRG, EXOC4, EXT1, FAM184A, FAM193A,
FGF13, FGF14, FHIT, FLRT2, FOCAD, FRMD4A, FUS, FYN, GABRA3, GABRB1, GABRB3, GALNTL6, GGNBP2, GIGYF2, GMDS, GPATCH8, GPC6, GPI, GPR158, GRAMD1B, GRIA1, GRIA4, GRID2, GRIK1, GRIN3A,
GRM7, GULP1, HCN1, HERC4, HMGB1, HSPA8, HTR2C, ICA1, IL1RAPL1, IL1RAPL2, ITPR1, JAKMIP2, JMJD1C, KANSL1, KAT6B, KCNB2, KCNH7, KCNIP4, KCNMA1, KCNMB2, KCNQ1, KDM6A, KIDINS220, KIF2A, KIRREL3,
KLF12, KLF8, KLHL1, KLHL29, LCORL, LIMS1, LRBA, LRCH3, LRIG2, LRRC4C, LRRN1, LRRTM3, LRRTM4, MACROD2, MAGI2, MAN2A1, MAPK1, MAPT, MARK3, MBD5, MDGA2, MDN1, ME1, MGAT4C, MID1,
MKLN1, MMP16, MPDZ, MSH3, MYCBP2, MYO9A, NAV3, NCAM2, NCOA5, NCOR1, NDST4, NEBL, NKAIN2, NLGN1, NOL4, NRCAM, NRDC, NRG3, NSD2, NSD3, NTNG1, NXPH1, OSBPL6, OSBPL9, PAFAH1B1,
PAK3, PARD3, PBX1, PCDH11X, PCDH11Y, PCDH15, PCDH7, PCDH9, PCLO, PDE4B, PDE4D, PDZRN4, PHF21A, PHKB, PHLPP2, PI4KA, PLEKHA5, PNISR, PNKD, POLB, POU2F1, PPFIA2, PPP1R12A, PPP2R2B, PPP3CC,
PRR16, PRRC2C, PSME4, PTPN9, QRICH1, RAB27B, RAB30, RABGAP1, RABGAP1L, RALGAPB, RASA1, RBM25, RBM28, RBM6, RFX3, RIT2, RNF150, RNF217, RNF38, ROBO1, ROBO2, ROCK1, RPS6KA3, RTN1, RUFY3,
RUNX1T1, SAMD12, SBF2, SCAPER, SCG5, SCN1A, SCN2A, SCN9A, SDCCAG8, SDHA, SDK1, SEMA6D, SETBP1, SGCZ, SH3RF1, SHISA9, SHTN1, SIK3, SLC25A36, SLC35F4, SLTM, SMCHD1, SNAP25, SNAP91, SNTG1,
SNTG2, SORBS1, SORBS2, SREK1, SRGAP3, SRSF5, SSH2, ST6GAL2, STAT5B, STRN3, SWT1, SYN2, SYT6, TAF15, TANC2, TBC1D12, TENM2, THRB, THSD7A, TMCC3, TMX3, TNRC6B, TRA2A, TRIM2, TRIP11,
TRIP12, TTLL11, TTLL5, TTR, TUSC3, UBE2D2, UBE3C, UBR2, UNC5C, UNC5D, UNC79, UNC80, USP24, USP34, USP47, UTY, VPS13B, VWC2L, WDFY3, XPR1, ZC3H12B, ZFC3H1, ZNF385B, ZNF592, ZNF608,
ZNF609, ZNF804A, ZNF804B
